Organism: Homo sapiens
Source: KEA3, kinase perturbations GEO library
Content: genes that change after a single kinase is perturbed (GEO study)

Genes (265):
ABCA12, ABCB1, ABHD4, ADGRE2, AFF4, AIF1L, ALDH1L2, ALDOC, ALOXE3, ANKRD13A, ANKRD22, ANKRD29, AP1M2, APBB2, ARAF, ARAP2, ARHGAP19-SLIT1, ARID5B, ATOSA, ATP2C2, AVPI1, BCAM, BCO2, BEST1, BEX4,
BLTP3B, BMERB1, BTN2A2, BTN3A3, C5AR1, CA11, CALCRL, CARNMT1, CASTOR2, CAV2, CCDC50, CCN1, CD109, CDC14A, CDC25C, CDK11B, CDK8, CFAP69, CFL2, CGB1, CGN, CLCN4, CLDN9, CLU, CNN3,
CORO6, CPA4, CRLF2, CST6, CYB5A, CYP2C19, CYP4F11, CYP4F2, CYP4F3, CYTH4, DEPDC1, DIPK1A, DIRAS3, DNAJC18, DPEP1, DPP4, DRAM1, EGLN3, EGR1, ELOVL6, EPN3, ETV1, FADS1, FAM161A, FER1L4,
FGD1, FHIP1A, FIG4, FLNC, FN3K, FOXP2, FSD1, FXYD3, G2E3, GALNT5, GCNT3, GEM, GGTLC1, GK, GLI1, GLT8D2, GNG13, GRAMD1B, GRHL2, H19, H2AC13, H2BC13, H2BC14, H2BC21, H2BC7,
H3C6, HLA-DPA1, HLA-DRA, HMGCS1, HRG, HSPB8, ID2, IFI6, IFITM1, IL18, INHBE, INS-IGF2, INSIG1, INSL3, KCNH3, KLF15, KLK10, KRT23, LEMD3, LGR4, LIFR, LINC01270, LIPG, LOC283588, MACC1,
MAGI1, MAPRE3, MBOAT1, MEF2C, MERTK, MINDY1, MIR181B1, MKX, MPIG6B, MPP7, MPZ, MPZL3, MR1, MT1DP, MT1HL1, MT1JP, MT1X, MYH15, MYPN, NAB2, NEU1, NFIB, NLRP11, NR2F1, NR5A2,
NRG4, NUP62CL, NXPE3, NXPH4, ODAD2, OR51B2, OR51B4, P4HA1, PABIR2, PABIR3, PALLD, PAM, PBX1, PCSK9, PDGFC, PDP2, PLA2G10, PLA2G4A, PMAIP1, PON3, PPM1N, PRAF2, PROM2, PRSS8, PTPN13,
PXK, RAB26, RADX, RAET1E, RGS2, RHOBTB3, RILPL2, RND2, RNF128, RPE65, RPS20P27, RPS6KA5, S100A14, SCG2, SCML1, SEC31A, SELENOP, SERPING1, SHROOM2, SHROOM3, SKA2, SLC10A5, SLC1A3, SLC2A3, SLC38A5,
SLC6A20, SLC7A8, SNORD25, SNORD54, SORL1, SPC24, SPTSSB, SPX, SQLE, ST3GAL6, STEAP2, SULT1A2, SWAP70, SYBU, SYNGAP1, SYT7, TACSTD2, TAF7, TANK, TBC1D19, TCEA3, TENT5B, TESK2, TEX36, TFAM,
TFRC, TGFB1, TLR6, TMEM192, TMEM41B, TMEM87B, TMPRSS4, TNNC1, TRIM15, TRIM38, USP28, UTS2B, UXS1, VGF, VGLL3, VSIR, WASHC3, WWC3, YPEL3, ZFP14, ZFP30, ZHX1-C8orf76, ZNF112, ZNF204P, ZNF234,
ZNF266, ZNF268, ZNF280A, ZNF440, ZNF493, ZNF502, ZNF551, ZNF559, ZNF566, ZNF607, ZNF613, ZNF614, ZNF780B, ZNF845, ZNF875

Set: CDK8 KNOCKDOWN HUMAN GSE38061 SAMPLE 1938
